BRD-K23960050
Homo sapiens, Harmonizome dataset LINCS L1000 CMAP Chemical Perturbation Consensus Signatures

Set type: small molecule perturbation
Association: gene-small molecule associations by differential expression of gene following small molecule perturbation
Measurement: gene expression by L1000 assay

Increased expression (210):
STAMBP, AOAH, CENPM, MOK, GZMB, KLRD1, THYN1, GZMH, SERTAD3, CCNB2, ANKRD2, ZBTB22, PRRX2, PPM1H, PSMB2, NELFE, CHN2, FPR2, SLC5A6, NAA50, CEBPD, CCN6, IDE, SCAND1, FXYD3,
NUP155, PPP1R17, GRHPR, RTF2, ATP2C1, SRF, BICRAL, KRT13, CSTA, CD8A, GSTM5, LBR, POLR3C, MCM7, CTNNBIP1, RAE1, NAT10, CRTAM, NEO1, JAK2, KCNJ6, CCR5, NXPH3, ATP5MF, NEB,
POP4, JMJD4, DHX35, KIR2DS4, ERBB4, POLQ, UMPS, ZNF24, CD8B, ZNF232, PARK7, DGCR11, PLBD1, CADM1, BIK, FOXA1, THOC5, MYH2, AARSD1, C11orf68, CXCR2, MRPL11, CLEC4E, KLRF1, SEPHS1,
KYNU, MAGEA8, RXRA, HDAC2, MIOS, CFAP45, CERK, ESRP2, CDC25A, DIDO1, ATIC, RTCB, DPM3, IL1RN, AGO4, CSN1S1, PDS5B, ZNF532, PPWD1, HEXA, CISD1, ATP1B4, CSTF1, JHY, MYOZ1,
NCR1, AKAP5, NUDT1, DHPS, CDC45, S100A4, PPBP, YIF1A, MRM2, MAN1A2, PCDHB8, IFNG, NIF3L1, CASP1, PIGV, HOXA2, NSD1, RUVBL1, AMPD1, GABRP, STYXL1, EIF2B4, GTF2IRD1, KIR3DL1, TFDP2,
IL5RA, CHD1L, NCR3, CCNB1, NAGLU, GALNT1, DGLUCY, SOAT2, STAT4, APOM, AP1M2, HTT, MED27, KHSRP, FGF7, PSRC1, CACNA1A, ACP5, TRDN, CCNE1, RPA2, SNAPC5, GRAP2, TNNT3, RESF1,
CLEC7A, KAT5, CD244, CLIC1, FAM66D, GYG1, SLC35A1, NDN, CCNF, KIR2DL1, CCDC177, PKP1, ESPL1, CSF2RB, PRUNE1, ICE2, MAP6D1, PHB2, C5orf15, TOR3A, APH1B, TMCO6, ADPGK, ATP5MG, KRT15,
COA3, TZMP1, KRT4, PLA2G7, KIAA0319, ZNF638, DRG1, KIAA0232, NCAPH, HBZ, BCL2A1, PAGE4, IFT46, CSDE1, TTLL12, TMEM161A, VDAC3, DCC, MYO19, FOXM1, MPIG6B, PYCARD, RIMS1, POLR3B, GALE,
FXYD1, TTC4, SLC25A11, APOBEC3A, ATXN8OS, ZBTB14, SRCAP, PDX1, CCT7, DRAP1

Decreased expression (166):
PGRMC1, MORC4, PEG10, PHAF1, TBC1D8B, PPARD, CDKL3, SGCE, AVIL, KDM4B, ASTN2, CHSY1, NUP210, ANGPT2, NR4A2, PDIA6, ATRN, ARMCX3, DBH, FLCN, ZNF493, SLC8B1, CYP17A1, BTG1, CYP11B1,
KIF16B, RABGGTB, ACKR2, ATXN3, MAP3K13, UBE2K, ALDH7A1, ADAMTS3, CYP21A2, ADAM17, LRRC8E, CDH5, ZNF14, HIVEP2, CCL2, SEMA3G, IRF7, NPIPB3, DYRK3, CD34, HSP90B1, PDZD2, SDHA, PLAT, MTUS1,
RET, ATP6V1B1, DCAF13, FOXN3, NR1H4, FRMD4A, GOLGA2P5, CDH2, LYPLA1, PDCD6IP, TRAM1, MBTD1, ENTPD5, ADCYAP1R1, ENOPH1, HERPUD1, AZIN1, ZNF706, ARHGEF18, PTPRE, WDR48, WBP4, PRSS12, ZNF557, PNRC1,
HSPE1, EDN3, PDIA5, KHDRBS3, BNIP3L, MEGF8, FMR1, SCIN, HSPA4L, DNAJC22, RPS6KA3, CHORDC1, AKAP12, S1PR1, OPTN, CREG1, TRIM9, EIF5, TIE1, RPGRIP1L, DNAJB9, RADX, TFB1M, NOAZFP, CTR9,
ZNF529, RAB1A, NUMB, NAA16, SYNJ2BP, TBXA2R, SPSB1, PELI2, PLK3, PAIP1, PANX1, LAMA3, VPS13D, RBBP5, CAV2, UBE2H, PDK4, NOL8, HIF1A, ITPKB, DAB2, ZFHX4, GPC4, CANX, PLP1,
PSG7, LEF1, HSD17B7, TMEM50A, SHB, COX6C, MKRN3, LAPTM5, AQP8, POLH, THSD7A, EPO, NEFM, HABP4, CDHR5, HTN1, DHRS2, RNASET2, OGG1, L3MBTL1, EDNRB, TOMM20, GAP43, TH, SIN3B,
B3GNT2, SPAG9, FKBP1A, HSPA12A, ETV3, ZNF614, BCAT1, PGK1, EBNA1BP2, EIF2AK3, RAB5A, FLT1, HIVEP1, CCDC85C, RAPGEF5, TM2D3
